Organism: Rattus norvegicus
Source: Enrichr library DrugMatrix
Set type: genes differentially expressed in rat or human cells and tissues after a compound
Resource: https://ntp.niehs.nih.gov/drugmatrix/

Up-regulated or higher (248):
Psme2, Trpm7, Eif3g, F10, Vdac3, Alb, Ubr7, Azgp1, Comtd1, Rarres2, Kmt2b, Map2k1, Cldn3, Slc22a1, Epcam, Gc, Gsta2, Trir, Psma5, Eef1b2, Ephx1, Psma1, Degs1, Zwint, Tmem176a,
Gsr, Oser1, Tgoln2, Lgals3, Kcna2, C13h1orf115, Usp3, Fbxl5, Tmed10, Sertad1, Ostf1, Timcc, Cox18, Pmvk, Rpl6, Glrx3, Cavin3, Wbp1l, Slpi, Phlda3, Serping1, Atp5f1c, Dus1l, Mrpl28, Foxm1,
Lsm14a, Use1, Cyp51, Cxcl10, Eps8l2, Rbm3, Eif4e2, Adprs, Srsf5, Swi5, Cr1l, Akr1a1, Wfdc2, Dot1l, Tmed2, Tomm22, Rpl10, Rbis, Cmtr1, Bri3, Anapc11, Hmox1, Rhoa, Perp, Sars1,
Prph, Ppif, Cyp1a2, Ube2z, Nsun2, Dohh, Xpo1, Apcs, Cln8, Acaa2, Ndufb8, Ppp4r3a, Armc5, S100a10, Ccdc17, Fam216a, Slc35f5, Ccng1, Fabp1, Atp5f1a, H1f0, Ppp2cb, Anxa5, Ddx50, Cdkn1a,
Psmc1, Rexo4, Atp5mc1, Pnpla2, Ddx1, Zfp36l1, Ugdh, Dnpep, Man2c1, Ftcd, Mtmr6, Hnrnpf, Slc19a1, Dnase2b, Eif5, Txn1, Ubl3, Cisd1, Dhrs1, Ldhal1, Pelo, Rpl12, Rab11a, Nop53, Irf1,
Comt, Slc3a2, Commd8, Mpc1, Tle5, Hspa8, Csgalnact2, Osgin1, Cryab, Mtus1, Prelid1, Gspt1, Clta, Fam111a, Etf1, Psmb3, Ssr2, Fam162a, Serpina3c, Cdv3l1, Pacc1, Ang, Fbxo7, RGD1561181, Serpina3m,
Ccdc28a, Mtmr11, Cxcl11, Pgrmc1, Gclc, Ewsr1, Irf7, Mat2b, Rps15, Gstt3, Arl6ip5, Chmp5, Abcc2, Hspb8, Hmga2, Odc1, Tpm4, Acta2, Ran, Ppp2ca, Map2k5, Psmb4, Dynll2, Psmd5, Slc6a18,
Cyp3a23-3a1, Serpina10, P4ha2, Psmd2, Ints14, Eif2s1, Reep6, Coq8b, Cox7b, Srxn1, Sms, Isg20l1, Ppp1ca, Cnn2, Acaa1b, Prodh2, Gstm1, Skap2, Mrpl16, Clu, Tcp1, Rtcb, Cyp4f6, Stip1, Rnh1,
Mgat1, Psma4, Nit1, Selenop, Rmi1, Pdrg1, Tnfrsf12a, Pnp, Khk, Rnf10, Ei24, Ppm1a, Psmb7, Ibsp, Eif4a1, Akr1c14, Psmd12, Cdc50a, Pabir1, Usp5, Mrpl43, Tardbp, Rps11, Nr0b2, Mgat4b,
Myo9b, Arf5, Glb1, Fez2, HIST1H4B, LOC100125365, Adi1, Pttg1ip, C1s, Ahcy, Cybc1, Sdhb, Ccdc43, Mrpl9, HSD3B, Skic8, Ctsl, Psme4, Plrg1, Apoa2, Scp2, Creg1, Afg3l2

Down-regulated or lower (352):
A2m Acads Acadvl Ace Acsl1 Acsl4 Acta1 Adm Adora3 Agl Aifm1 Akt1 Aldh3a2 Anapc5 Ankrd13c Ap2m1 Apoa1 Apoc1 Apoe Arhgef7 Arl6 Armc10 Asgr1 Atp5f1d Atp5mc2
Atp6v1f Babam2 Banf1 Bcap31 Bex3 Bmp1 Brox Bsg Btf3 Bzw1 C1h11orf58 C1qbp C2 C3 C4bpa C4bpb C9 Ca3 Calm2 Calm3 Carhsp1 Cav1 Ccl2 Ccn2 Cd1d1
Cd276 Cdc42 Cdh1 Cdh17 Cdipt Cebpd Cfi Cfl1 Chmp6 Ckap5 Cmc1 Cnn3 Cnot7 Coa5 Col4a1 Col4a5 Cops9 Copz1 Coq4 Cox7a2l Cp Cpb2 Cpd Cpne3 Creld2
Ctf1 Ctsf Cul3 Cuta Cxcl1 Cxcl9 Cyb5a Cyp2c22 Dcakd Ddx42 Ddx6 Decr1 Derl1 Diaph1 Dis3l Dlc1 Dnajc15 Dpyd Dram2 Dsp Dstn Dusp3 Dync1i2 Dync1li2 Dynll1
Ebpl Echdc2 Eif4ebp1 Enc1 Enpp3 Erp29 Esam Fabp7 Fads1 Fads3 Fam107b Fat1 Fbxw5 Fcgrt Fetub Fkbp1a Flna Fth1 Furin Gabarap Galnt2 Gamt Gbe1 Gda Gnb1
Grhpr Grn Grpel1 Gstp1 Guk1 Gusb Hadh Havcr1 Hexa Hif1a Hmgn1 Hmgn3 Hnrnpa1 Hp Hprt1 Hspa5 Hspe1 Iftap Ilk Itih3 Kdelr2 Klf6 Kmt5c Lamp1 Lamtor2
Laptm4b Lcn2 Ldha Lhpp LOC100910973 LOC120101643 LOC685548 Lrpap1 Lrrc42 Lsr Ltap1 Lypla2 Macir Macroh2a1 Magt1 Manf Maob Marcksl1 Mbd3 Mdh2 Mfge8 Mfn2 Mgmt Mgst1 Mif
Mmp14 Mrpl17 Mrpl27 Mrps24 Mrps33 Mrps5 Mtarc2 Myadm Myh9 Nap1l4 Naxe Ndufa3 Ndufa5 Ndufs7 Nedd4 Nedd8 Nek9 Net1 Ninj1 Nipsnap1 Nipsnap3a Nisch Nlgn2 Nme1 Nme2
Nme3 Nnt Npc2 Npm1 Nrep Nudt21 Ola1 Orm1 P4hb Paics Palm2akap2 Papss2 Pawr Pdia3 Pdia4 Pdlim1 Pdlim5 Pecr Pgam1 Pgap2 Phb2 Pi4ka Pigu Plaat3 Plat
Plbd2 Plcg1 Plpp2 Pnrc1 Poglut1 Polr2g Polr3a Pon2 Ppfibp1 Prdx1 Prdx2 Prdx4 Psat1 Psma6 Psmb2 Psmb9 Psmd6 Psme1 Psmg1 Ptprj Pyroxd2 Rack1 Rbbp7 Rbm10 Rbm8a
Rbp1 Rbpms Rbpms2 Resf1 RGD1309362 RGD1564906 RGD1565157 Rhoc Rnasek Rnf128 Rnf130 Rnls Rnpep Rpl23 Rpl29 Rpl39 Rps10 Rps19 Rps20 Rps3a Rps5 Rps8 S100a16 Sc5d Sdhd
Sec11a Sec11c Selenbp1 Selenoh Selenow Serbp1 Serpina3n Serpinb9 Sert1 Sft2d2 Sh3bgr Slc25a3 Slc27a2 Slc31a2 Slc35e3 Slc38a4 Slc4a4 Smpd1 Snn Snrnp27 Snrpel1 Snw1 Snx3 Sod1 Sod2
Sorbs2 Sox4 Spp2 Sptbn1 Srm Stmn1 Stt3b Stx4 Sub1 Suclg1 Tacr1 Tagln Tars1 Tbca Tceal9 Tes Tgm2 Tln1 Tm4sf4 Tmbim6 Tmed9 Tmem128 Tmem222 Tmem98 Tmod3
Tmpo Tpp1 Tpt1 Trappc1 Trappc13 Tsc22d1 Tspan3 Ttc1 Ttyh3 Tubb4b Tubb5 Ube2r2 Ubqln1 Ugp2 UGT1A6 Uqcrc2 Urah Urod Usp14 Vdac2 Vmp1 Vps29 Vps72 Wdr1 Wdr83os
Xpo7 Zfand6

Gene list: N-Nitrosodiethylamine-7000 uM in DMSO-Rat-Primary rat hepatocytes-1d
